Organism: Rattus norvegicus
Source: Enrichr library DrugMatrix
Set type: genes differentially expressed in rat or human cells and tissues after a compound
Resource: https://ntp.niehs.nih.gov/drugmatrix/

Up-regulated or higher (245):
Bfar, Serping1, Tst, Ube2b, Chst10, Cdo1, Serpina3n, Cdv3l1, Rcl1, Psmb7, Sult2a1, Mgat2, Asic3, Mrpl41, Rexo4, Cpt1a, Rida, Abhd2, Hsd17b2, Hnrnpf, C13h1orf115, RGD1565889, Ibsp, Slc37a4, Popdc2,
Rpl39, Atp5f1c, Hspa5, Rps17, Tnfrsf9, Arf5, Rps19, Hspa8, Snw1, Adora3, Fkbp1a, Sc5d, C2, Glul, Pccb, Yrdc, Cp, Nr1h4, Puf60, Hpn, Slc38a3, Ndufs2, Pxmp2, Anapc2, Taldo1,
Plbd1, Alb, Mmgt2, Myh9, Wsb2, Fgb, Ppp2r2d, Lipc, Serpina10, Rarres2, Rpl12, Grn, Rps20, Akr1c14, Hnrnpk, Slc10a1, Fmo3, Tmpo, Spcs3, Acat1, Stat3, Mtarc1, Hmga2, Mst1, Vps51,
Tacr1, Slc22a18, Kdelr1, Sdf2l1, Mgmt, Prelid1, Txn1, Pemt, Kmt2b, Rpl6, Tyrobp, Kcnt1, Smad5, Itih4, P4hb, Khk, Polr2i, Banf1, Son, Tars1, Havcr1, Bri3, Tmub1, Adhfe1, Vamp4,
Timm21, Mtarc2, Zfx, Asgr2, Fahd2a, Pacc1, LOC685548, Serpina3m, Emc3, Jade1, G0s2, Kmo, Apoa5, Acsl4, Nipsnap1, Cdh1, Ddc, Fads1, Selenoh, Exosc4, Nlgn2, Aspg, Araf, Pecr, Timm10,
Gamt, C4bpa, Shmt2, Sparc, Cpb2, Cd74, Pabir1, Selenop, Ptgis, Tmem135, Pklr, Mbd3, Slc2a2, Vrk3, Glod5, Col18a1, A2m, Cox18, Aox1, Tmem183a, Srd5a1, Nrep, Mag, Lcat, Inhbe,
Rpsa, Sert1, Mrps5, Hadh, Btf3, Gc, Use1, Guk1, Pnrc2, Wbp2, Tuba1b, Uggt1, Ctsd, Churc1, Hdip1, Amfr, Bsg, Psma4, Rnase4, Srrm2, Agxt2, Nsdhl, C5l1, Npc2, Zfp598,
Pfdn5, Lypla1, Icam1, Herpud1, Sult1b1, Prlr, Inpp5b, Rrbp1, Gne, Sorbs2, C3, C9, Acadvl, Cfi, Cyp17a1, Psmb10, Hrg, Selenof, Gsr, Ndufb11, Lrpap1, Olig1, Vps35l, Serp1, Nptxr,
Abca8a, Acox2, Alcam, Prkd3, Upb1, Dgat2, Adra1b, Ran, Atp6v0b, Dlc1, Klkb1, Scp2, Mat2b, Cxxc5, C1s, Snx5, Crot, Fetub, Rmnd5a, Sdf4, Baat, Grhpr, Snrnp25, RT1-Da, Rbbp7,
Col14a1, Mrfap1, Tspan12, Aadat, Plpp5, Akr1d1, Tpt1, Plg, Sar1b, Atp5f1a, Cxcl12, Apoe, Gsta3, Spp2, Lage3, Clec4f, Apoa1, Gnpnat1, Prph, Serpind1

Down-regulated or lower (355):
Abcb11, Abcb6, Acaa1b, Acaa2, Acadl, Acads, Acly, Acox1, Acp2, Acsl1, Acsm2, Acss2, Acy1, Acyp1, Adh1c, Adi1, Adipor2, Adprs, Adtrp, Auh, Ahcy, Aif1, Ak3, Akr1a1, Akr7a3,
Alad, Aldh3a2, Ammecr1l, Ang, Ankrd13c, Apcs, Apoa2, Apoc1, Atf3, Atp1b1, Atp2b1, Atp5mc1, Atp5mc3, Atp5pb, Atp5po, Azgp1, Babam2, Bckdhb, Bkgd, Bola1, Btg2, Bzw1, C18h18orf32, C1qa, C1qbp,
Ca3, Ca5a, Calm2, Carhsp1, Cavin3, Ccl6, Cd14, Cd302, Cdc42, Cdip1, Cept1, Ces1c, Ces1e, Cidea, Cideb, Cisd3, Clpx, Clu, Cmbl, Cmc1, Comt, Cops9, Copz2, Coq3, Cox19,
Cox5a, Cox7b, Crat, Creg1, Crem, Crym, Csad, Cth, Ctsh, Cuta, Cyb5a, Cycs, Cyp1a2, Cyp2c11, Cyp2c22, Cyp2c6, Cyp2e1, Cyp2f4, Cyp3a18, Cyp3a23-3a1, Cyp51, Cyp7a1, Decr1, Depp1, Dhrs1,
Dhrs3, Dnajc15, Uox, Dnpep, Dpyd, Dusp3, Dynll2, Ebp, Eci3, Ehhadh, Eif5, Enc1, Enpep, Ephx1, Esd, Fabp1, Fabp7, Fbxo7, Fbxw5, Fdft1, Fech, Fh, Fmo1, Fmo5, Ftcd,
Fth1, G6pc1, Gars1, Gchfr, Gck, Gclm, Gda, Gnmt, Gsta2, Gstm1, Gstt3, Gys2, Hacl1, Hadhb, Hao2, Hbs1l, Hp, Hprt1, Hsd17b10, Hsd17b6, HSD3B, Hsd3b7, Hspe1, Ier2, Immt,
Insig2, Ipo7, Irf2bpl, Irf7, Itih3, Itpa, Kat2b, Kctd6, Klf9, Pnp, Kmt5c, Kynu, Lamp2, Laptm4b, Ldhal1, Lgals8, Lmbrd1, LOC100125365, LOC120101643, LOC302085, Macrod1, Manf, Maob, Mapk6, Masp1,
Mcrip2, Mdh2, Me1, Mif, Mpst, Mrpl14, Mrpl16, Mrpl18, Mrpl30, Mrpl52, Mrps23, Mrps7, Msrb1, Mterf4, Mtx2, Mvd, Ndufa3, Ndufaf8, Ndufb10, Ndufs7, Nfib, Nipsnap3a, Nme1, Nme3, Nqo1,
Nr0b2, Nudt7, Numb, Oas1k, Orm1, Osbpl9, Osgin1, Otc, Pah, Papss2, Paxx, Pbld1, Pck1, Pdia3, Pdlim1, Pet100, Pgam1, Pgap6, Pgk1, Pgrmc1, Phb2, Pigr, Pitpnb, Pkdcc, Plin3,
Plpp3, Pmpca, Pmvk, Pnrc1, Pold4, Pon1, Ppa1, Ppif, Ppp1r3c, Prdx1, Prodh1, Prodh2, Psma1, Psma5, Psma6, Psmb2, Psmb3, Psmc1, Psmd2, Psmd3, Psmd5, Psme4, Psmg1, Ptcd3, Pts,
Qprt, R3hdm1, Rab17, Rab5if, Rack1, Rad23b, Raly, Rbm8a, Rbp1, Rcbtb2, Reep6, Retsat, Rexo2, RGD1309362, RGD1561181, RGD1564906, RGD1565157, Rheb, Rhot1, Rnaset2, Rnf130, Rnf8, Rpl10a, Rpl29, Rpl32,
Rpp14, Rps11, Rps3a, Rps6, Rrp7a, Samm50, Sdhd, Sec23b, Secisbp2l, Sephs2, Slc22a1, Slc22a7, Slc25a25, Slc25a3, Slc27a2, Slc34a2, Slco2b1, Slpi, Smim7, Smpd1, Snrpel1, Sod1, Sptbn1, Srm, Srsf5,
Stard10, Stt3b, Sub1, Suclg1, Sult1a1, Sult1e1, Sumo3, Swi5, Sypl1, Tbca, Tbce, Tcp1, Tfrc, Tgoln2, Timm13, Timm23, Timm8a1, Tm4sf4, Tmed10, Tmed7, Tmed9, Tmem126a, Tmem14c, Tmem150a, Tmem205,
Tmem254, Tmem256, Tmem41a, Tmem50a, Tmem97, Tmt1a, Tnfaip1, Tprg1l, Tpst2, Trap1, Tsc22d1, Tsen34, Tsku, Tubb4b, Ubxn6, Ugdh, UGT1A6, Ugt2b15, Uqcc2, Uqcrc2, Uqcrh, Urah, Usp18, Vdac2, Vdac3,
Vps25, Vtn, Xpo7, Ypel3, Zfp36l1

Gene set: Enoxacin-100 mg/kg in Corn Oil-Rat-Liver-5d
